Organism: Homo sapiens
Source: Enrichr library L1000 Kinase and GPCR Perturbations
Set type: genes differentially expressed after knockdown, knockout, mutation or overexpression of the named gene
Resource: https://clue.io/

Up-regulated or higher (300):
CFL1, CACNB1, ERN1, TULP4, CYP19A1, SCN5A, SAC3D1, FCER2, DBT, TLE2, RAB3GAP1, NFAT5, TAS2R13, ZNF248, ACADL, SLCO1A2, PKN2, RHOBTB2, CTNNA3, ASIC3, FOXC2, IGKV1-5, THOC2, GM2A, PRRG3,
GTF3C1, TBX6, UTY, ADAM20, ADCY1, TRIB1, DCAF8, ATAT1, IKBKB, PATZ1, AATF, KDM5B, TPT1, GJB5, USP24, NCOA3, CZIB, TAP2, EML3, BTN3A1, MDM4, NBR2, NPRL3, L1TD1, ZNF212,
LOC100130331, RAD1, FAM131B, LRRK1, GPR4, GTF3C2, LMO7, LINC03124, PRDX3, ELAVL1, PCP4, GP6, EPB41L1, PEX5L, MC2R, PLCE1, ZNF117, PRP4K, ATP10B, TNFAIP2, PITPNM1, HNRNPL, SIN3B, MAP2K7, MTRF1L,
CLDN11, RPIA, EPS15, RPL3, FAAP24, EYA2, PBX2, PRX, G3BP1, UTP6, CYBC1, SH3PXD2A, COL5A3, CENPF, CASC3, OR7C1, BICRAL, SUZ12P1, TSEN34, RBM42, POLQ, TRIM16, RCVRN, SPG21, UFM1,
FAM182B, CASP3, CYP11B2, PPP1R11, RBM3, CNPY3, PGM1, DYM, HLA-DOA, TOMM22, PRPF19, MAN2A1, EPB41L4A, CCDC6, IDUA, USP22, COL4A3, CARS2, MAML3, ZNF362, RXFP3, ASPM, INHA, HHLA1, MRPL46,
CTDSPL, CASP2, TCEA1, ASB1, MAPK8, SFTPC, THAP11, GNL3L, FLJ11710, ATP5PO, SLC16A7, CYB5R3, FER1L4, SLC12A6, ERI3, RARG, CSDE1, ST3GAL4, KIR3DL3, NFE2, PPP1CA, DMBT1, AMPD3, RAC1, KIF2C,
TEX15, SAFB, ZNF345, AP3S1, NLE1, GUCA1A, THOC6, PTGIR, CLOCK, LDB1, ULK2, WDR48, EHD2, CCDC92, ZNF669, DDX41, SEC14L5, UBR2, LIN28A, MKI67, SLC2A6, KCNG1, KDM5D, DOCK9, PRRC2B,
PUM1, GSK3B, HUWE1, SRCAP, KLHL12, NUP50, ACSBG2, RPA4, SPDEF, LIMD2, MYOZ1, MTMR9, SLC15A2, CD84, TRIO, WNT7A, TGFBR1, C3orf36, COL7A1, MPZL2, MZF1, HAPLN2, PRMT2IP, SMARCA1, IL36RN,
SREK1, SNX27, COLEC10, HYMAI, OSBPL9, NSD1, PLP2, DSP, KAT8, SMG7, WRNIP1, ZMYM3, HSPA6, FLJ42627, TULP2, ZNF460, RIMS1, LYN, COXFA4L2, PRKCSH, MAP3K11, SNRK, TCP1, RASGRP2, PSMF1,
RAP1GAP, DEFB126, PHLDB1, LPP, CAPRIN2, KDM6B, KLF3, ERG, TET3, EDA, B3GALT1, CFDP1, GABRB2, TTLL5, KAZN, PLA2G1B, LIPA, ELK4, MUC7, EPB41L5, CELF1, MLLT10, SOX4, SELENOP, ZC2HC1A,
LHPP, PCDHGA8, ACTA2, LOC441204, NGF, RPS18, NUDT15, ANKRD10, TREML2, BRS3, SPTBN5, IDH3G, NUDT7, PAFAH1B3, BNC1, PGS1, ANKRD6, FBXL18, ATXN2L, RHOB, RAB4A, NF1, MCCC2, FKSG49, ZBED4,
KLF7, MCM4, AZIN1, OTOR, SND1-IT1, PABPC1, MICOS10P1, EPS15L1, RAB23, DRC11, NELFB, ELSPBP1, LRRFIP1, ZNF778, ZBTB43, CLEC16A, BIN3, MRPL9, GRM8, WNT6, CXCL12, REPS2, IGKV1D-8, BAIAP2, NEK11

Down-regulated or lower (300):
ABCB1, ABCC8, ACTL7B, ADGRB1, ADPGK, ADRA1D, AFDN, AGO2, AIPL1, AKAP7, AP4S1, APC2, APOBEC3F, APPBP2, ARG1, ARID3A, ARL8B, ASB13, ATOH1, ATP6V0B, BLTP3B, BLVRA, BLZF1, BORCS8, BSCL2,
BTBD1, C10orf88, C11ORF48, C6orf47, CACNA1C, CADPS, CAPN2, CCDC106, CCDC70, CCDC82, CCDC86, CCDC9, CD163, CD1E, CDK5RAP1, CDX4, CEACAM4, CELF3, CGGBP1, CHKA, CHMP7, CHRNA10, COPB2, CPEB3, CRIM1,
CRMP1, CRYBB1, CSF1, CT55, CTRB2, CUL1, CXCR6, CYBRD1, CYP1A1, DCTN6, DCUN1D4, DDX28, DGKZ, DHX29, DHX30, DNAJC8, DNASE1, DPP3, DR1, DRD2, DUSP6, EDC3, EFL1, EGR4, ELAC1,
ELL, ENOPH1, ENPEP, EPM2A, ERC2-IT1, ERO1A, EXOG, F2RL2, FAM186A, FBXL15, FBXL8, FGF8, FHL2, FLT3LG, FNDC3A, GBX1, GBX2, GDF15, GDNF, GET3, GFER, GHRH, GJA3, GLCE, GLOD4,
GLP2R, GNAT1, GOSR2, GPC5, GPN3, GPR45, GPR6, GRK1, GRM2, GRM7, H2BC15, H3C11, H4C7, HAUS3, HEXA, HEXA-AS1, HIF3A, HLA-DRB1, HOXC5, HOXD12, HOXD9, HSF4, IBSP, INTS14, INTS15,
KIF25, KIFC3, KLHL23, LILRB5, LINC00652, LIPE, LLPH, LOC100129361, LOC100134713, LOC100507284, LOC440792, LRP1B, MAGEB3, MAN1A2, MAPK4, MATN1, MATN4, MBTPS1, MC3R, MED8, METTL2B, MIF, MLXIPL, MON1B, MRPS16,
MTNAP1, MYH13, MYL10, MYL6, MYL7, NACA2, NAGLU, NDST4, NDUFA9, NDUFAF5, NECTIN1, NEK4, NEUROG2, NKX6-1, NOP14-AS1, NOP16, NPR1, NPY5R, NR6A1, NRXN1, NXF1, OGFRL1, OGG1, OLFM4, OXA1L,
P2RY1, PARP1, PAX3, PAXBP1, PBOV1, PCYT2, PDCD5, PDE2A, PDXDC1, PDZD7, PGAM2, PGM5, PHAF1, PIGL, PIH1D1, PNMA1, POFUT2, POLR2L, POLR3F, PPP2R2D, PPP2R3C, PPP2R5A, PPP4R4, PRDM11, PRDX6,
PRIM1, PRMT3, PROP1, PRPF31, PRSS22, PSMD3, PUF60, RAB5IF, RAD51, RASA1, RCAN3, RDH5, RGS20, RGS9, RMDN3, RNLS, ROBO3, RPA1, RPL32, RPS15A, RPS24, SAMD14, SDHA, SEC23A, SEMA3E,
SERINC3, SFXN1, SH3GL2, SHANK2, SIX6, SLC11A2, SLC12A4, SLC25A40, SLC2A8, SLC35F2, SLC39A1, SLC9A7, SMIM8, SMPD1, SNAPC5, SNRNP70, SNRPD3, SNTB2, SNTG2, SNX6, SORCS3, SOX18, SP3P, SPAG9, ST3GAL2,
STRN, SUV39H1, SYNGR2, SYNJ1, TAF5L, TAOK3, TAT, TATDN2, TBXA2R, TCP10L, TDG, TEDC2, TEX10, TK1, TM2D3, TM9SF3, TMCO1, TMEM135, TMEM208, TNFRSF11A, TOMM70, TRAF3IP2, TRBV10-2, TREH, TRGV5,
TRIM9, TSPYL2, TUBB7P, TXNRD1, UBE3A, UBR4, UNC13A, USP10, USP7, VARS1, VPS28, WASHC3, WWOX, YAF2, YKT6, ZBTB17, ZDHHC6, ZFP2, ZNF253, ZNF35, ZNF385D, ZNRF4, ZPR1P1, ZSWIM1, ZWINT

Set: GPR19 knockdown 96h PC3
